# Non-Labouring Labouring Postpartum Myometrium GSE124295 1

Organism: Mus musculus
Source: Enrichr library RNAseq Automatic GEO Signatures Mouse
Set type: genes differentially expressed between conditions of a GEO RNA-seq study

Up-regulated or higher (249):
Armh4, Entpd2, Plcl2, Eogt, Fbxl22, Sqor, Scn2a, Acss3, Raver2, Il13ra2, Iftap, Smarca2, Amer1, Glt8d2, Rprm, A730049H05Rik, Gxylt2, Capn6, Ccdc92, Zfp467, Aqp5, Nicn1, Hif3a, Sec14l1, Grb10,
Acvrl1, Fgf7, Gm8506, Col6a3, Sfrp1, Aldh1l2, Arsi, Acta1, Col3a1, Hba-a2, Brinp2, Scrn1, Sparc, Lama4, Arhgef25, Atp1a2, Hba-x, Tdo2, Pygb, Rasgrp2, Tenm2, C1qtnf6, Prkcb, Chn2, Slc43a1,
Spon1, Evc, Ntrk2, Cd248, Mfap4, Crispld1, Zfp354c, Cpt2, Arl4d, Npy6r, Cyp27a1, Alas2, Olfml3, Itih5, Prss36, Fkbp5, Gnao1, Fst, Ripor2, Rgs5, Adhfe1, Gria3, Sspn, St3gal1, Kcnh2,
Pnck, Pi16, Vcan, Ndrg3, Syndig1, Lct, Fat4, Col4a5, Thra, Hbb-bs, Lamc1, Uap1l1, Vipr1, Col11a1, Pygm, Armcx4, Serpinh1, Spta1, Tspan9, Camk2g, Itm2a, Cacna1e, Adam33, Nedd4l, Hoxa11,
Fkbp14, Rtn4rl1, Cgref1, Tgfb2, Arhgef9, Ccdc141, Pycr1, Pdgfrl, Ppfia2, Fkbp9, Slc29a1, Nid1, Pkdcc, P4ha2, Map2, Naalad2, Ebf1, Pde3b, Slc39a12, Pcolce, Mfap2, P3h3, Fmod, Mfap5, Ptn,
Edn3, Ckb, Sybu, AC152063.15, Aldh9a1, Wfikkn2, Gli3, Snai2, Smarca1, Klf15, Hba-a1, Ces2e, Pde1a, Plac9, Nhsl2, Cercam, Gm11346, Aox1, Or51e1, Gga2, Sesn1, Igdcc4, Cers4, Hmgcs2, Rgs2,
Frem1, Vit, Rcn3, Srpx, Col15a1, Lama2, Gstm7, Tcf23, Gpx7, Ggcx, Plin4, Hoxa9, Gpr83, Wfdc1, Prkg2, Myocd, Pfkm, Rtl1, Frmpd1, Susd2, Rab30, BC051019, Kitl, Aldh1a7, Ccdc8,
Astn1, Tekt2, Aqp8, Crocc, Gdf10, Mcf2l, Smco4, Mme, Scube2, Gucy1a2, Tbc1d1, Asb2, Neurl1b, Maob, Nynrin, L3mbtl4, Col4a6, Zbtb16, D630045J12Rik, Tmed3, Scara3, Islr, Vwce, Hoxa10, Kcng1,
Col14a1, Abi3bp, Cd300lg, Mchr1, Cdc7, Epha3, Scara5, Dio3, Akp-ps1, Sult1a1, Ccdc85b, Kcne4, Pknox2, Fat3, Gm11627, Akap19, Tspan18, Kcnip3, Vkorc1, Vstm4, Eef2k, Rcn1, Tshz2, Hecw2, Col7a1,
Adarb2, Ptgr1, H2az1, Tle2, Slc27a6, AW551984, Tsc22d3, Ehbp1, Inka2, Hbb-bt, Cadm3, Tmem200c, Clec11a, Lin7b, Prkab2, Schip1, Idh2, Adamtsl5, Lrrn2, Zeb1, Aldh4a1, Pi15, Mtmr1, Cpz

Down-regulated or lower (250):
Avpi1, Eps8, Enpp3, Malrd1, Axin2, P2ry2, Casp3, Lamb3, Gsr, Cxcl17, Kap, Dusp10, Slc39a4, Msc, Ttc9, Pgpep1, Spry2, Ctxn3, Smad7, Ikzf2, Trp53inp2, Zfp217, Plin2, Endod1, Naip6,
H60c, Adamts4, Pnrc1, Galnt13, Hsph1, Nupr1, Fermt1, Tax1bp3, Litaf, Trim6, Herc3, AIM1, Inhbb, Rdh10, Tmem178, Acsl3, Mapk6, Sprr2g, Frk, Slc26a7, Trpv6, Gcnt2, Celsr2, Edn1, Map3k7cl,
Rgs4, Clu, Htra4, Pmepa1, Mex3a, Arhgap27, Pvr, Pla2g4a, Arhgap42, Odaph, Cdk6, Flnb, Atp10b, Irs2, Prkaa1, Slc37a1, Nr4a3, Ywhaq, Kng1, Arid5a, Acer2, Ddit4, Sat1, Aspn, Arid5b,
Cttnbp2nl, Spink12, Trdc, Hbegf, Plekhs1, Rnf122, Arhgef5, Zbtb38, Trib1, Specc1, Bhlhe40, Ltbp1, Gadd45g, Apobec2, Smpd3, B3galt5, Aff4, Gsto1, Ccn2, Pgcka1, Cib1, Steap3, Skil, F2rl1, Mycl,
Tjp3, Tacstd2, Gdpd1, C1galt1, Midn, Insig2, Enc1, Slc40a1, Padi1, Mab21l4, Fmn1, Hsd17b2, Mex3d, Tpbg, Wnt7b, Mmd, Gm8113, Micall2, Egfl6, Ptprh, Hmgcll1, Tmbim1, Rhobtb2, Serpine1, Slc12a2,
Pxdn, Slit2, Fads2b, Gm16867, Gja1, Shroom3, Eva1a, Baz1a, Htr2b, Prpf19, Sftpd, Cldn4, Pim1, Gm9195, Nppc, Dgat2, Myo3b, Armc10, Muc4, Ceacam1, Cyp2j6, Itgb6, 4930523C07Rik, Hspa4, Polb,
Sncaip, Ssx2ip, Btg2, Lbh, Cemip2, Arl4c, Tex2, Ngf, Maff, Agtr1a, Uhmk1, Gcnt3, Elf3, Slc1a1, Tjp2, Thbs1, Tspan1, Ap2b1, Wnt7a, Tnfrsf11b, Ptgs2, Mmp11, Dnajb6, Akr1b1, Itga11,
Slc44a4, Muc1, Dio2, Grem2, Epha2, Fndc3a, Samd4, Plat, E030025P04Rik, Sinhcaf, Mmp7, Ptgdr2, Dyrk3, Cyp21a1, Sfn, Eef1a2, Gng5, Lpar1, Ank, Cfi, Hspa4l, Golm1, Kif5c, Tnc, Unc5cl,
Ltf, Tmeff1, Ccdc86, Dyrk2, Ndfip2, Syt16, Sprr2f, Lamc2, Nrg1, Ctr9, Tgfb3, Spns2, Sox4, Sh3bgrl2, Tuft1, Tgif1, Osbpl3, Marcksl1, Smox, Slc26a4, Tlnrd1, Pdlim1, Vtcn1, Ca2, Rcan1,
Mkrn2os, Zfp36l1, Efna4, Tmem54, Fgd3, Taldo1, Ifne, Txnrd1, Clec2e, Rin2, Daam1, Zfp810, Chmp1b, Lrrc8b, Prxl2a, Ypel2, Bcl2, Gadd45b, Zfp36l2, Rnf128, Hivep2, Nt5c2, Prss22, Sgsm3, Oxtr

Study: GSE124295
